Organism: Homo sapiens
Source: Enrichr library LINCS L1000 Chem Pert
Set type: genes differentially expressed after treatment with a drug or compound
Resource: https://clue.io/

Up-regulated or higher (55):
- ARHGAP19 (Rho GTPase activating protein 19)
- ARHGEF17 (Rho guanine nucleotide exchange factor 17)
- ASAP2 (ArfGAP with SH3 domain, ankyrin repeat and PH domain 2)
- ATP6V0A1 (ATPase H+ transporting V0 subunit a1)
- BABAM2 (BRISC and BRCA1 A complex member 2)
- BNIP3 (BCL2 interacting protein 3)
- CCND2 (cyclin D2)
- CIRBP (cold inducible RNA binding protein)
- CLCNKB (chloride voltage-gated channel Kb)
- CNPY3 (canopy FGF signaling regulator 3)
- COL4A3 (collagen type IV alpha 3 chain)
- DECR2 (2,4-dienoyl-CoA reductase 2)
- EPS15 (epidermal growth factor receptor pathway substrate 15)
- EXT1 (exostosin glycosyltransferase 1)
- GTPBP8 (GTP binding protein 8)
- HAX1 (HCLS1 associated protein X-1)
- HBB (hemoglobin subunit beta)
- HSPA1L (heat shock protein family A (Hsp70) member 1 like)
- HTR5A (5-hydroxytryptamine receptor 5A)
- HUNK (hormonally up-regulated Neu-associated kinase)
- IFNW1 (interferon omega 1)
- IGFALS (insulin like growth factor binding protein acid labile subunit)
- INVS (inversin)
- IQGAP1 (IQ motif containing GTPase activating protein 1)
- ITCH (itchy E3 ubiquitin protein ligase)
- ITPR1 (inositol 1,4,5-trisphosphate receptor type 1)
- KBTBD11 (kelch repeat and BTB domain containing 11)
- KDM4A (lysine demethylase 4A)
- KDM5B (lysine demethylase 5B)
- KRT31 (keratin 31)
- LETM1 (leucine zipper and EF-hand containing transmembrane protein 1)
- LRPAP1 (LDL receptor related protein associated protein 1)
- MAN2B1 (mannosidase alpha class 2B member 1)
- MEST (mesoderm specific transcript)
- MPP3 (MAGUK p55 scaffold protein 3)
- NEU2 (neuraminidase 2)
- OAT (ornithine aminotransferase)
- P2RY2 (purinergic receptor P2Y2)
- PATJ (PATJ crumbs cell polarity complex component)
- PDE4DIP (phosphodiesterase 4D interacting protein)
- PLCE1 (phospholipase C epsilon 1)
- PLIN3 (perilipin 3)
- PLPBP (pyridoxal phosphate binding protein)
- PPFIBP2 (PPFIB scaffold protein 2)
- PPIA (peptidylprolyl isomerase A)
- PRPF4 (pre-mRNA splicing tri-snRNP complex factor PRPF4)
- PWP1 (PWP1 homolog, endonuclein)
- RBCK1 (RANBP2-type and C3HC4-type zinc finger containing 1)
- RNF34 (ring finger protein 34)
- RPS16 (ribosomal protein S16)
- TALDO1 (transaldolase 1)
- TANC2 (tetratricopeptide repeat, ankyrin repeat and coiled-coil containing 2)
- TCEAL4 (transcription elongation factor A like 4)
- TM9SF2 (transmembrane 9 superfamily member 2)
- TOX4 (TOX high mobility group box family member 4)

Down-regulated or lower (50):
- ABCA2 (ATP binding cassette subfamily A member 2)
- ABCA5 (ATP binding cassette subfamily A member 5)
- ABCF3 (ATP binding cassette subfamily F member 3)
- ACADL (acyl-CoA dehydrogenase long chain)
- ADCK2 (aarF domain containing kinase 2)
- ADM (adrenomedullin)
- ANKRD36BP2 (ankyrin repeat domain 36B pseudogene 2)
- AOX1 (aldehyde oxidase 1)
- AP3S2 (adaptor related protein complex 3 subunit sigma 2)
- APOC2 (apolipoprotein C2)
- APOC4 (apolipoprotein C4)
- AQP1 (aquaporin 1 (Colton blood group))
- ASAP3 (ArfGAP with SH3 domain, ankyrin repeat and PH domain 3)
- ASGR2 (asialoglycoprotein receptor 2)
- ASPH (aspartate beta-hydroxylase)
- ATG3 (autophagy related 3)
- ATXN7L1 (ataxin 7 like 1)
- BMP2K (BMP2 inducible kinase)
- BNC1 (basonuclin zinc finger protein 1)
- CACNB1 (calcium voltage-gated channel auxiliary subunit beta 1)
- CAPRIN2 (caprin family member 2)
- CCL5 (C-C motif chemokine ligand 5)
- CD7 (CD7 molecule)
- CDH11 (cadherin 11)
- CEACAM5 (CEA cell adhesion molecule 5)
- CEACAM6 (CEA cell adhesion molecule 6)
- CHI3L1 (chitinase 3 like 1)
- CLNS1A (chloride nucleotide-sensitive channel 1A)
- CRB1 (crumbs cell polarity complex component 1)
- DEPDC5 (DEP domain containing 5, GATOR1 subcomplex subunit)
- DICER1 (dicer 1, ribonuclease III)
- DYNC2LI1 (dynein cytoplasmic 2 light intermediate chain 1)
- EHMT1 (euchromatic histone lysine methyltransferase 1)
- EMC7 (ER membrane protein complex subunit 7)
- ERBB3 (erb-b2 receptor tyrosine kinase 3)
- ESRRA (estrogen related receptor alpha)
- GOLGB1 (golgin B1)
- GOLPH3L (golgi phosphoprotein 3 like)
- GP2 (glycoprotein 2)
- GTSE1 (G2 and S-phase expressed 1)
- H2AC11 (H2A clustered histone 11)
- HEG1 (heart development protein with EGF like domains 1)
- HSF1 (heat shock transcription factor 1)
- NALF2 (NALCN channel auxiliary factor 2)
- PHKB (phosphorylase kinase regulatory subunit beta)
- RETREG2 (reticulophagy regulator family member 2)
- SPAG7 (sperm associated antigen 7)
- SPX (spexin hormone)
- VGLL4 (vestigial like family member 4)
- ZMYM2 (zinc finger MYM-type containing 2)

Set: CPC006 SW948 6H-rg 108-80.0
